# Acecainide

Organism: Homo sapiens
Source: Enrichr library LINCS L1000 Chem Pert Consensus Sigs
Set type: genes differentially expressed after treatment with a drug or compound
Resource: https://maayanlab.cloud/sigcom-lincs/#/Download

Up-regulated or higher (247):
GRIA1 RPL36 HOPX CAMK2N1 CD200 GDF15 CD164 VSNL1 GSTM3 KHDRBS3 MRPS16 INHBB GSTK1 CGRRF1 BEX1 TXN SLC2A3 MAPT SHOC2 KRT23 PROM1 SUV39H1 OPHN1 IFI6 PLIN2
MICB MID1 GLDC SNAP25 ZYX SCD5 KRT10 MAB21L2 SYT1 MT1H GRB14 OLFM1 CTSC MGLL GSTP1 NT5E FZD10 TAC1 SUCLG2 LSM5 ATP1A2 L1CAM ADM CALR MT1HL1
HOXB7 PRPH RIMBP2 DUSP4 CCK WASHC4 HMGA1 FAR2 REEP1 IFRD2 CXCL3 CALB1 BANK1 PUF60 CD99 PTGDS KDM3A SLC15A2 CDC42 CXCL1 DNMT3B AK4 CCNG2 HEY2 HHEX
STMN2 HELLS CDKN1B CYCS RPS4Y1 PDZK1 MT1E CYFIP2 MAP7 TIMP4 CFD CA12 IRF1 ASPA CXCL2 S100A11 AK5 TPM4 PCNA ASS1 PLP1 APOLD1 SLC30A1 HNRNPL VAT1
ELOVL2 OXA1L SCGB2A2 IFITM2 YAF2 CRABP2 DCPH1 ANPEP CHGB CASP2 CHMP2B KCNJ16 NEFH ATG3 RNF128 DBI PLK1 IFITM1 ENPP2 NRN1 RPS27L TANK MT1F SSR3 FLT3
TYMS DNTT RCAN1 SLIRP WSB1 MT1G NSG2 S100B GOLT1B SERPINB2 IFITM3 IGFBP2 CXCL14 LASP1 HILPDA EIF1AY BBOX1 BIN1 GNAI1 SMAGP GAL TTC39A SETBP1 PDE4B NDUFB11
SLC4A4 RAB11FIP2 CNN2 SH3YL1 C2CD5 ABHD17B MT1M TUBB2B TAP1 YWHAE AKAP12 PEX11A ADI1 GNAL LRRN3 SLC25A5 PLAAT3 HOXC6 MME PRDX2 MYT1L IGF1 BTG1 EIF2S3 CHN1
ANO1 KLF6 MCL1 LGALS4 MT2A EEF1A2 MOAP1 RGCC VPREB1 AOX1 TBP NES EIF5A GAS1 LEPR LAMP5 KDM5D RBPMS FLRT3 GPR137B SLC35E3 AUH RMND1 APMAP CDC20
EMX2 ABCG2 FXYD5 CD81 ZNF586 HBB GPR37 LIMA1 EEF1D RBBP4 SASH1 LIPT1 CLEC11A SLC16A1 GATM CPS1 TSPAN13 SELENOP RAB20 SCG3 CYBA PSMB8 CH25H EPHA3 GABPB1
NEFM GPM6B GAP43 PTPRZ1 ADGRG2 RBP1 RND3 TUBB2A DAXX OLA1 ATP6AP2 ACKR3 TXNDC9 IGF2BP2 RIDA CXCL12 ASRGL1 KCNJ15 MT1X PEBP1 ETNPPL UGT2B28

Down-regulated or lower (245):
CYP1B1, BUD23, KCTD12, SFTPA2, ADAMDEC1, CCNB1, PNKP, CLGN, TPSB2, TAL1, TUFT1, STYXL1, SYNGR2, TPD52, SNX7, PRKCA, PI3, PFN2, CKM, SQLE, FAM117A, POU2AF1, BAZ1B, UCHL3, MYH11,
JAG1, APBB2, S100A9, SIDT2, E2F2, MYLK, LMNA, KRT6A, S100A8, MAGEA3, AKR1B1, POSTN, AKAP9, LGALS2, PCSK6, GIMAP4, PDLIM5, FABP6, ASNS, NSDHL, CEACAM6, MEF2C, EMP3, CHST2, GRWD1,
SEC31A, TBC1D8, PRAME, CNN3, ENC1, TOX3, KCNS3, AKR1B10, LAMB2, TIMP3, HACD1, ABCC1, TLR5, TM6SF1, PIEZO1, FEZ1, ZEB1, CARD9, CD40, GPX3, NMU, ZNF512B, GPER1, CBFA2T3, ABCG1,
ENAH, CSTA, CX3CR1, AKR1C1, CASD1, MAGEA12, CLCN3, TLR4, PAPSS1, CELSR1, FGFR3, GNAS, COL9A2, SSX1, MSLN, EPHX1, FRY, KRT16, ITGA3, SPAG16, MB, PBX3, LSS, BPIFA1, AACS,
SFN, STAB1, AGR2, CD14, NUPR1, FUCA1, TSPYL5, MICAL2, HMGCS1, JAM3, LGR5, PDGFC, MBTPS1, NFKBIE, SPP1, CASP10, ALOX5, CYP4B1, TNFRSF17, ITGAM, DLK1, CLEC7A, ATP11B, POLR3E, FILIP1L,
G6PD, DPYD, PMEPA1, HMG20B, TMEM165, SERPINF1, KLK11, PMP22, ZNF217, P4HTM, CXCL10, UGT2B17, COG7, S100A2, RNASE1, LRRC1, CKAP4, RNASE6, ATP9B, TPSAB1, CIT, SH3TC1, SNAI2, SLC26A2, DHCR24,
RASSF4, KCTD5, DGKZ, TUBA1A, SMAD7, RNF130, KRT13, CDK2AP1, SATB2, ID1, CRISP3, PSME4, ANKRD10, TES, NFKB2, TBCD, MYO5A, FAM171A1, CTSH, RRS1, RXRA, SPANXC, A2M, ARID4B, TNNT3,
PGGHG, NXN, GASK1B, GEM, PACSIN2, NR3C1, CTSK, KIF5B, TGFBI, SEMA3C, CEACAM5, GCLC, PALLD, DICER1, MMP9, MAGEA4, TRIM29, SCD, PDZK1IP1, FAM114A1, DNAJA3, PMM2, SLC35F2, CIAO3, GNA15,
PLD3, MMP1, ADGRF5, COL6A3, SLC30A9, TYMP, CCNB2, ROBO1, MAGEA6, SOX11, PLAT, FDPS, LAPTM4B, LCN2, P3H2, FN1, COL15A1, DMXL2, POFUT2, PPP2R5E, IKZF1, CRIP2, PPL, ITM2A, PDGFRA,
USP7, PPP1R13B, PEG10, CENPU, LRRC15, EMP2, LRBA, TMC5, JCHAIN, DROSHA, SPINT2, COL5A2, TRIM24, CD84, GLS, SMAD1, S100A7, IL1RN, SERPINA1, SVIL
